Set: Meptazinol
Species: Homo sapiens
Database: Enrichr library LINCS L1000 Chem Pert Consensus Sigs
Set type: genes differentially expressed after treatment with a drug or compound
Resource: https://maayanlab.cloud/sigcom-lincs/#/Download

Up-regulated or higher (245):
ADCY9, ADGRF5, ADGRL2, ADI1, ADIRF, ADRB2, AHR, AK4, ALCAM, ALG5, AMIGO2, AMOTL2, ANOS1, ANXA10, ANXA3, APBB2, APOD, ARHGAP15, ARHGAP29, ARL3, ARMCX1, ARMCX2, ARPP19, ATP5F1C, ATP6V1C1,
ATP8B1, AZIN1, BCL2A1, BEX1, BMP4, BNC2, BPIFA1, BST2, C7, CA2, CAP2, CAV1, CAV2, CBX3, CCN1, CCNB1, CCND1, CD200, CD53, CDC123, CDCA4, CDH11, CDKN3, CFI, CGRRF1,
CHST15, CKAP2, CKS2, CLIC5, CLINT1, CLNS1A, CNIH1, CNIH4, COL10A1, COPS5, COPS8, CRNKL1, CRYZ, CX3CR1, CXCL10, CXCL14, CYCS, CYP4B1, DAXX, DCTN6, DIP2C, DKK1, DMAC2L, DMD, DNAJB9,
DOK5, DPYSL2, E2F2, EFHD1, EGR3, ELOC, ENPP1, ENPP4, ENY2, ESR1, EVI2A, FBP1, FCGR2A, FDX1, FEZ1, FLRT3, FN1, GAS1, GPR137B, GPRC5A, GPX7, GSTM3, GTF3A, HGF, HOMER1,
HSPA8, HTRA1, IDI1, IFI27, IFIT1, IKZF1, IL1B, IL6ST, INSR, IRS1, ISL1, JCAD, JMJD6, KIF14, KIF23, KLK10, KLK11, KPNA2, KRT19, LAMP5, LGALS3BP, LMCD1, LPL, LYPLA1, MAB21L2,
MAFB, MAPK13, MATN2, MEIS2, METTL18, MGP, MLPH, MMD, MMP1, MNAT1, MOK, MRPS33, MSANTD2, MSR1, MTUS1, MX1, MXRA7, MYRF, NAT1, NCAPD3, NDNF, NEBL, NLGN4X, NPY1R, NRP1,
NUDT11, PAK1, PAPSS2, PBK, PDCD10, PDGFC, PDGFRL, PDZD2, PEG3, PEX2, PHLDA1, PJA1, PLAAT3, PLAC8, PLAT, PLK2, PLN, PLOD2, PLP1, PLXNC1, PPA1, PPIB, PPP1R1A, PRKAR2B, PRKCH,
PSMA3, PSMA5, PTGS2, PTS, PTX3, PUDP, RABGGTB, RAC1, RDX, RGS1, RGS4, RNASE1, RPA3, RPL26L1, RPS27L, SAP30, SCML1, SDC4, SDHD, SERPINF1, SIX1, SLC19A2, SLC1A1, SLC25A14, SMC1A,
SMYD3, SNAI2, SNRPG, SNX19, SNX7, SPP1, SRC, SRP9, SRPX, STAR, STARD13, STEAP1, STUB1, SULF1, SUSD4, TAF9B, TBC1D9, TCEAL2, TENM4, TEX30, TFRC, THBS1, THBS2, THSD7A, THY1,
TIMM8B, TIMP3, TM4SF4, TMEM100, TMX4, TNS3, TOX3, TPBG, TRPV2, TSPYL5, TWIST1, TXNDC9, UAP1, UGCG, XAF1, XRCC4, YME1L1, ZNF32, ZNF331, ZNF706

Down-regulated or lower (246):
ABCB1, ABCC1, ABHD2, ABLIM1, ACTC1, ACTG2, ADA, ADARB1, ADM, AGT, AK1, AKAP8L, ALDH1A1, AMACR, AQP3, ARG1, BBOX1, BEX3, BIN1, BLVRB, BSG, BTBD3, C1R, C1S, CACNB2,
CAPNS1, CASP10, CD151, CD34, CD52, CD74, CD79A, CD8A, CD9, CDC34, CDK2AP1, CDKN1A, CDKN1C, CEBPA, CHAC1, CHI3L1, CHIC2, CHPT1, CHST2, CKB, CLCA2, CLCA4, CLCN3, CNOT3, COL15A1,
COL18A1, COL4A2, COL9A3, COTL1, CPS1, CRISP3, CST3, CSTA, CXADR, CXCL2, CYFIP2, DEFA5, DEFA6, DFFB, DGCR2, DMPK, DNAJB2, DSP, ECM1, ELN, EMX2, EPHB2, EPHB6, ETHE1, F12,
FABP5, FABP7, FAM117A, FASN, FAT2, FCN1, FGFR3, GAL, GALNT12, GDF15, GPATCH8, GRIA2, GRN, GSN, GSPT1, GSTP1, GTPBP1, HBD, HLA-A, HLA-DQA1, HLA-DRA, HMG20B, HMGCS1, HMOX1, HOPX,
HPN, HTATIP2, ID1, IDE, IFT57, IGFBP2, IGFBP3, IL32, IRF6, ITGA6, ITK, JUNB, JUP, KANK1, KBTBD11, KCNN4, KDELR1, KLRB1, KRT1, KRT14, KRT15, KRT16, KRT17, KRT18, KRT5,
KRT6A, KRT6B, LBH, LCK, LCN2, LEF1, LGALS1, LIPG, LTF, LYPD3, MAF, MAN2A1, MAP7, MGLL, MMP2, MMP7, MOAP1, MRPS30, MSRA, MSX1, MTCL1, MYLK, NDFIP1, NDRG1, NEFM,
NFE2, NOS3, ORAI3, OS9, PAX5, PAX6, PBXIP1, PCSK1, PDZK1IP1, PERP, PFKL, PGGHG, PI3, PIM1, PKP3, PLA2G2A, PLBD1, PLD3, PLPP3, PLTP, PNKP, POLR2E, POLR2I, POLR2L, POR,
POU2AF1, PPL, PRF1, PRKCQ, PROM1, PRSS21, PRUNE2, PSAP, PSMD3, PTCH1, PTP4A3, PTPRD, PVALB, QPCT, R3HDM4, RABEP2, RASGRP1, RBM38, REG3A, RFC2, RHOB, RNF167, ROGDI, S100A7, SCGB2A1,
SDF4, SEL1L3, SEMA4D, SERPINB3, SERPINB4, SERPINB5, SERPINI1, SFN, SHC1, SIRT3, SLC16A6, SLC1A3, SLC25A1, SLC38A1, SLC6A8, SLC7A11, SNAP25, SOD2, SPAG6, SPARCL1, SPINK2, SPINK5, SPOCK1, SPRR1A, SPRR1B,
TBX3, TFF3, TGFB1, TGFBI, TGM2, TLE5, TMEM147, TMEM158, TMEM259, TMPRSS2, TNFRSF1A, TP53I3, TSC22D1, TUBA4A, TXNIP, UBE2M, UPF3B, USP7, WASHC4, YBX3, ZDHHC11
